Organism: Mus musculus (genes given as human orthologs)
Source: ChEA3 benchmark signatures
Content: genes that go up after a single transcription factor is knocked out, knocked down or overexpressed (GEO study)

Genes (200):
MS4A1 COX7A1 DAPK2 LAMA3 RNF144A SLC5A12 NAALADL2 NAV2 SLC4A5 MAOB PCOLCE2 LDHB SEMA3A AGMO TCF21 ALDH6A1 TRIL ACSS1 TSPAN15 IGFBP6 KCNJ13 AASS S100G SCGB3A1 GMNC
TMEM100 NRN1 FMO3 FBXL13 MB KRT79 GRIA1 TMEM45B COLQ ABLIM3 NR1D1 SLC10A5 MIR568 MCC MMP15 IGFBP3 OCIAD2 SLC4A1 HMGCS2 STMN2 BAMBI PPBP IRS1 FIBIN CNKSR2
CHAD KCNA2 LRP3 PPP1R14C AR MAMDC2 CAVIN2 RNF186 ADGRE4P ITGA8 GLP1R PPIL6 IGKC TPPP3 COX8BP CST8 TNNI3 ITIH4 RGS13 LEPR CYP39A1 OGN ABCA5 SMAD9 GSTM1
ATP6V1C2 REPS2 SCN3A VNN3P LGI3 TSPAN12 NPW HYKK KLF15 TACR1 ST6GALNAC3 TBC1D30 TFF2 FGFR2 BCAN MUC5B CXCR5 MYL7 TBATA PLA2G1B PDE8B TFCP2L1 BMP6 THBS3 SLC6A4
SLC38A5 BEX4 MYL4 ABI3BP SCGB1C1 HILPDA GLB1L3 DPEP1 TCEAL1 RASGRP3 GID4 CD79B APLNR NR3C2 CDKL5 PIGR OLFML2A TSTD2 CYTL1 EDN3 RAB6B RTKN2 RMDN2 LTBP4 NR2F6
APLN TPPP FMO5 POF1B MME FAM124B BANK1 CADM1 ADCY8 CALCOCO1 LYPD2 ADRA1A PGLYRP1 PON1 PLA2G2D CPM HOPX LIMCH1 SCUBE2 CDH16 VIPR2 SLC38A4 ACE2 IRX2 GP2
TMEM132D NCKAP5 FAIM2 KCNK2 TSPAN18 ATP6V1B1 FGFR4 SLC19A3 TST INMT FGF1 COLGALT2 EDNRB CPED1 SLC16A11 AKAP5 CFTR ITIH5 ARHGEF38 LRRC26 ATP7B ECM2 NPR3 FCMR EPM2A
FABP1 ACOXL MUC5AC CYP1A1 GLYCAM1 CHRDL1 MET MYH7 RASGRF2 PRMT8 CDH13 PTGFR TMEFF2 MYCT1 TINAG LRAT ITPRID1 ALAS2 PHACTR1 CLCA3P IGHG3 SERPINB10 PLCE1 SLCO4C1 BMPR1B

Experiment: FOSL1 KO MOUSE GSE43695 CREEDSID GENE 2302 UP
